# SLC25A52

Organism: Homo sapiens
Source: CM4AI KOLF21J CRISPRi Gene Perturbation Atlas, Harmonizome

Up-regulated genes (291):
ACKR1, ACSBG2, ACTG2, ACTL10, ADAM20, ADAM7, ADAMTS18, ADAT3, ADGRG3, AKR1A1, ALG8, ALX1, ANKRD34A, ANXA11, APOF, ARHGAP36, ARL14EPL, ARMC6, ARMH2, ASB9, ASIC3, ASPG, ATG3, ATP6V0C, AWAT1,
BEX1, BOLA2, BRD3OS, BTBD16, BTNL9, C10orf90, C11orf86, C13orf46, C18orf63, C1orf53, C1QL3, C2CD4D, C3orf22, CACNB3, CAPN9, CASC3, CCDC184, CCDC38, CD19, CD69, CDIN1, CELA2A, CENPC, CFHR3, CGB2,
CHAT, CHD7, CHEK1, CHRD, CHRFAM7A, CHRM4, CHRNA9, CHRNB2, CIART, CLEC5A, COL14A1, CPB2, CPSF4L, CRHBP, CSNK2A2IP, CST11, CST4, CSTL1, CTSE, CUL3, CYSLTR1, CYYR1, DCAF12L2, DCT, DDX47,
DHX36, DIRAS2, DNAJC22, DNAJC5G, DNASE1L2, DNM1, DRC9, DSG1, DTX2, DUSP26, EDA2R, EDAR, EEF2KMT, EGFL6, ELF3, EPCIP, EPHB3, FADS6, FAM178B, FAM209A, FAM50A, FAM91A1, FBLL1, FGF22, FKBP1C,
FOXM1, FOXN4, FXYD2, GAB3, GABRR2, GALNT15, GFI1B, GFRA3, GIPC3, GJB1, GJC3, GOLGA7B, GP1BA, GPR12, GPR83, GRIA2, GZMM, HBA2, HERC4, HMGCLL1, HRC, HRG, HRH1, HSPA13, IDI2,
IFIT2, IGFBP1, IGFBP7, IL17F, IL18R1, IP6K3, IRF7, ISL1, ITGB5, KCNJ8, KCNV1, KLF10, KLHL31, KLHL6, KPNA6, KRT15, LDB3, LDHC, LIX1, LOXL4, LRRC71, LTF, LVRN, LYPD5, LZTS3,
MAB21L1, MAGEC3, MAGOH, MAS1, MBLAC1, MCM5, MED18, METTL13, METTL18, MFAP5, MFSD1, MILR1, MMADHC, MOV10, MTMR11, MUC22, MYLK2, NAPG, NBEAL2, NBPF3, NDUFB8, NFYB, NHLRC1, NOG, NOTUM,
NPIPA8, NPIPA9, NPIPB6, NPY2R, NUDT18, NWD2, OASL, ODAD1, OLIG3, OOSP3, OPTC, OR2A5, OR52H1, OR6B1, ORC1, OSR2, OXT, P2RY13, PAX9, PCDHGA4, PDGFC, PEAR1, PITX1, PIWIL3, PKP1,
PLAGL2, PLCL1, PMPCA, PNMA6F, PPP1R3C, PRB4, PTGDR, PTGS2, PTH2, PTPN20, PTPRQ, R3HDML, RAMP3, RASGRP3, RASIP1, RCOR3, RFPL2, RGCC, RGS8, RHOQ, ROM1, RORC, RPL3L, RPN2, RS1,
S100A5, SEC16A, SEC63, SENP3, SF3A1, SH2D6, SH2D7, SIGLEC15, SLC22A8, SLC30A2, SLC34A3, SLC36A2, SLC3A1, SLC46A2, SLC6A17, SLC6A19, SLIT2, SMR3B, SNAPC5, SOSTDC1, SOX2, SP100, SPATS1, SPHK1, SPINK6,
SPMIP9, SRGAP1, SRL, SRSF2, STK25, STRIT1, SULT1B1, SYNE3, SYTL4, TBC1D3B, TCAP, TCERG1L, TEX48, THTPA, TIGD1, TIGIT, TMEM171, TMPRSS4, TNNC1, TPSB2, TRPM8, TSEN2, TTC36, TXNDC12, TXNRD1,
UBAP2L, UBE2L5, UGT1A8, UPK1A, VMO1, VPS4B, VWA3A, WT1, YAP1, ZBBX, ZBED6, ZC3H4, ZFAND5, ZNF276, ZNF556, ZNF70
